Organism: Mus musculus (genes given as human orthologs)
Source: Harmonizome dataset GEO Signatures of Differentially Expressed Genes for Transcription Factor Perturbations
Set type: transcription factor perturbation
Association: gene-transcription factor associations by differential expression of gene following perturbation of transcription factor
Measurement: gene expression by microarray

Increased expression (672):
DDX3Y, OLFML3, SLC38A1, GNAI1, MAPRE3, SRPX2, PMEPA1, TRIL, TKT, BGN, PDE8A, ELOVL1, SPIRE1, MXRA8, COMP, PDLIM2, UTY, CLIC5, TTC8, PDGFRA, SERPINF1, LOXL2, ALDH1A1, SEPTIN5, FHL1,
PDCD6, CAMTA1, HIF1A, SLC24A2, DPYSL3, CCN5, VCAN, QPCT, MEOX1, LPAR1, CYSTM1, SRGAP2, PRELP, SCN1B, NMT1, VAT1, PTPN9, TGFBI, MTCH2, NKD2, CRISPLD2, PTN, ARF5, ACE, LHFPL6,
FGL2, ATL3, TNKS2, TXNDC5, SELENOM, GPM6B, RCAN1, IGFBP7, CLCA2, SERPINE2, RAB4B, ZDHHC2, WIPI1, IGF1, TMEM45A, KDM5D, ARHGAP11A, LPIN2, MSN, STX12, S100A6, VGLL2, SFRP2, EMP1, FRZB,
GSN, LTBP2, SLC41A2, ADAMTSL2, LTBP3, SFRP1, MYH10, ODC1, PDPN, FSTL1, POSTN, RBP1, TGFB2, VGLL3, PSMB10, AMOT, DKK3, DAPP1, PLEKHA6, MFAP4, CHRNB1, EEF1A1, RHBDF1, S100A4, TTLL12,
FBN1, FXYD6, ASL, E2F3, ITGA8, ADAMTS2, ITGA9, P3H2, RTN4, ADCY7, TMEM184C, STOX2, P3H3, MEG3, LHFPL2, INTS6, ITGBL1, OGFRL1, FADS1, SEMA3B, PDE12, CEP83, SVEP1, MASP1, BICC1,
DCN, ITGB5, EID1, CTTN, PAPSS1, CDC42, NPDC1, COMTD1, TRPS1, COMMD10, ITGAV, ENO2, PTGIS, LRP11, SPRED1, SEC61A1, WIPF1, CDK6, PGRMC2, LGALS1, ITGB8, TSPAN17, TAOK3, CD248, CYB5R3,
DAP, FBLN2, UBE2QL1, APCDD1, NRTN, IFFO1, SLC7A5, MFAP5, TXNDC9, MED10, CASP12, NT5C, NDN, KCNJ14, MLLT11, ATP6V1H, COL1A2, VASH1, CRLF1, PROCR, PTGR1, CENPC, NAV1, VWA1, MATN2,
PLP2, UBE2D2, TGFB3, PLAT, LOXL1, ETV5, SET, CLTB, PSIP1, GPC4, MXRA7, CILP, C9orf78, CCDC80, TMEM43, CLMP, CORO1B, SLC25A5, GAB2, GOLM2, TMEM62, PLA2G4A, PANX1, HNRNPUL2, WDR1,
PEA15, ECM1, ARL1, ACSS2, AKIRIN1, MGP, HECTD2, DNM3OS, YWHAZ, SNX10, PPP1R14B, OSBPL9, VIM, INO80C, PDCL3, YWHAQ, CFAP36, TSPO, ABI2, LRRK1, ENAH, PRELID1, MARCHF8, CAMK2N2, ARF6,
PCOLCE2, CREB1, RAB43, PRICKLE4, UBXN1, DUSP22, PAF1, ADAMTSL5, FAM20C, BBS4, AHNAK2, LAMC1, CYGB, TULP4, CELF1, IGFBP6, SRSF1, SLC43A2, COL5A2, CIB1, ALDH18A1, ANAPC15, TLN1, NBL1, PDGFD,
TIMP1, CFL1, GULP1, VPS29, COL1A1, FBLN1, ESM1, FXYD5, CKAP4, ARMCX3, TBL1X, ANXA1, FAM114A1, MAF, PROS1, PPM1G, PLS3, SMC4, FGFR1, SCRN1, ST6GALNAC4, GLMP, SIPA1L1, SYNPO, NIPSNAP3B,
PDE3B, ELN, DSEL, RTKN, ENOPH1, SHISA3, PPCS, TAF13, CRIP1, PEAK1, PMM1, BCL2, CREB3L2, PHLDA3, NMD3, SLC25A1, GSTO1, CDKL2, AVEN, PRKAG2, KDELR3, LAMP2, CD34, ARMCX1, ATXN10,
SERF1A, ARMCX2, FAT1, MDFIC, ADAM19, MTMR6, METTL9, SLC39A6, ANXA4, USP24, SRSF11, COL8A1, SLITRK4, TGFB1I1, POLR1D, ATP8B2, NSMF, TRIM2, KCTD17, OSTF1, ANKRD1, CST3, NLRC3, RPAP3, DOCK7,
CCDC68, CYP20A1, LOXL3, DSE, CSRP1, EXOC5, CREB3, CD24, HMGN5, RNF115, CCND1, TBX20, CAPG, IRF2BPL, SELENOF, SYNPO2L, NOX4, PLCB4, SMARCA2, AKIP1, LEPROT, CAPZA1, PDGFC, SYN2, PPIA,
MSL1, KLC1, PRRX1, ATAD2, REEP3, EIF4A1, PTGER4, SIGMAR1, SLC10A3, NDFIP1, MTPN, SULF2, ANAPC2, CLTC, MYO5A, ASPN, PLA1A, TCF25, COL4A4, MPZL3, AFF2, MICAL1, NABP1, TMSB4X, ZBTB4,
EMP3, DEGS1, LMAN1L, UBQLN4, RCN3, PDLIM3, GASK1B, SCLT1, SMAP1, EVC, DSTN, MMP23B, IQGAP1, GAS2L1, DDR2, GJC1, PAFAH1B3, CNRIP1, ACSL5, SAMD4A, KLHDC2, FOXP2, IGDCC4, ARL4C, RAB31,
CNPY4, RO60, DPY19L1, PTDSS1, AXL, THBS4, PLSCR3, OAF, OLFML1, RRAS2, AP3S1, SMIM12, MAP4K4, YAF2, CCDC88A, RHOC, RAB6A, EPB41L2, UCK2, NOL3, PRKAB2, RPS27L, GOLGB1, IKBIP, HK1,
LPP, TNFRSF12A, SCN7A, UBA3, PAQR4, AHNAK, ANXA2, GAS2L3, CPNE8, COL4A5, STAP2, ARPC2, UPP1, SATB1, CNOT6, PRAF2, SH3D19, SLC25A24, SFXN1, SLC1A3, AEN, TIMP2, SPARC, MEDAG, CSGALNACT2,
CSF2RA, CD99, ALPL, DCAF13, ST3GAL2, CP, AFF3, FGF11, APP, ANP32E, TSPAN3, AZIN1, NIBAN2, PRKAR1A, PQBP1, PDLIM5, SLC35E3, ACTG1, SPON1, PMP22, ADAT3, ANXA7, UBE2E1, TPM3, G6PD,
EPS15, CHN2, SH3BGRL, P4HB, ZC3H4, AKR1A1, MAP1A, THSD7A, F2R, CTPS2, LIPA, ARHGEF40, TSR3, RASA3, TAGLN2, ATP1B1, POLR1E, HNRNPAB, FKBP1A, EFEMP2, GNAO1, SENP2, ASAP2, TMEM204, NUP93,
RNFT1, LRP1, VKORC1, TMBIM1, TWF2, SPSB4, DPT, EEIG2, ID4, TRIP12, LRRC8D, FAM13B, NOC2L, IGFBP4, CPEB1, RAB3IP, DPP3, ANKRD10, S100A11, TRIM27, RCC2, NUPR1, TTL, CHMP1B, CYTH3,
CSPG4, AGGF1, UBA5, IFI35, LMCD1, LLPH, RHOU, PCOLCE, PRNP, GPX3, FZD1, HSPA2, TRIM47, ANXA5, STAU1, POFUT4, CDV3, LIMD2, RAP2A, SZRD1, UTP23, WDR46, TSPAN9, RPL3, PAPSS2,
HNRNPDL, PUS7, PHTF1, AKIRIN2, CALD1, RRAGC, LMNA, VPS37A, PPM1M, KLC4, ZFP37, KBTBD11, NMRK2, NUCKS1, ESYT1, NTN4, CKS2, PDE9A, KIF5B, CRLF2, PHKG2, CTSA, RAB40B, IDI1, SEMA5A,
UNC5B, S100A16, ENDOD1, ARF4, KCTD3, DDX51, CDIPT, FNDC1, TCF21, MRC2, PFN1, IGSF8, DAB2, BZW1, TMSB10, SLC39A7, PLPP5, ZFC3H1, FAR1, ZNRD2, ARRB1, CTSZ, BLVRA, MINDY3, TOMM22,
ATF5, PTPN21, COL6A1, EIF5, RAB8B, CTNND1, H3C8, SLC9A9, PARVA, CREBZF, ARHGEF12, TTPAL, DPYSL2, GNAI2, HDGFL3, RRAS, ANP32B, PRKCB, CDK8, MRPL20, DDIT3, SDC3, MSRB1, ZFR, CLCA1,
COMMD5, SUCO, DHPS, LGALS3BP, NAGK, FBXO22, CD9, CYB561, CX3CL1, SMARCC1, ACBD3, USP11, CRTC3, GNB1, GOLIM4, SNX5, BBX, RRP12, GSKIP, SORL1, SPTAN1, ACTN4, PTPRG, PON2, DNPEP,
GOLGA7, UBXN4, MAPRE1, STX6, CSNK1G1, VASP, FAM216A, EVI5, FUS, WASL, FAM135A, MFSD6, NAALAD2, LAMTOR1, RRBP1, CALU, PALM2AKAP2, SND1, PRP4K, PIP4K2A, PDLIM7, SNAP91

Decreased expression (822):
TRIM5, HLF, XIST, YIPF7, ZFYVE21, RHOBTB3, KCND2, MAP2K5, FITM2, HEMK1, ASB15, EPHA4, PINK1, ASB11, KCNK3, ZNF23, MMGT1, SUCLG2, POPDC1, GTF2I, NUDT7, PPARGC1A, ME3, NNT, AQP4,
CCDC47, DEPP1, AMACR, AASDHPPT, BCKDHB, ART3, RDH14, HJV, ACSS1, TMEM70, BCL2L11, NSMAF, TCEA3, TCAIM, SLC2A4, SLC36A2, N4BP2, SLC38A3, FRS3, DDX3X, OPLAH, GAB1, APBB1, SLC4A3, DRC8,
ASF1A, SELENBP1, MCCC2, TARS3, FDFT1, CABCOCO1, FNDC5, CYP4B1, DGUOK, ULK1, NCEH1, CMTM8, GSTK1, RSRC2, KLHL24, TBC1D10C, EMP2, PDE7A, ST8SIA2, EIF1, ALDH6A1, MBLAC2, GSTM2, FARP2, ALDH5A1,
REXO1, CHCHD7, DGAT2, UBE2B, ASB14, DCAF12L1, RBM38, ALDH4A1, MAOB, ANO10, SOX6, EPB41, CUL3, HERPUD1, CA4, ECHS1, RETSAT, IFT81, ESRRB, CCDC12, MYLK4, MAP3K5, SLC25A12, LMO7, NADK2,
CPEB3, ADK, AGL, PHF20L1, PHYH, MCRIP2, COBLL1, PTGFR, CLEC4C, NPC1, CARM1, IL10RB, ATL2, FBXO3, MYH6, TMEM38A, LPL, SPATA33, RAB9A, WNK2, FYCO1, MGST3, ACSL1, RAPGEF4, CCDC141,
TBC1D4, DAG1, DENND4C, ADCY9, RIC8B, TIMP4, NEO1, HHATL, IQCJ-SCHIP1, GPR22, ART5, CLPX, RAP1GAP2, MTFR1, ABCC8, MCEE, SLC22A3, PANK1, SLC22A5, MBNL2, ETFB, UNC45B, CMSS1, TUFM, NUDT12,
RGS2, STK39, DLD, NUDT4, RGS16, CALR3, GPT, ZNF771, DIP2C, L2HGDH, IVD, TMEM47, EMILIN2, MRPL48, KLHL21, HSDL2, IDH1, DNAJA3, PREPL, MIA2, OAT, MRPL39, SDHA, CHCHD3, HSPA9,
CCDC159, PTGR2, MTERF3, VLDLR, KLF15, CLPP, ABLIM1, GTF3C1, ZFP36, PPP1R3D, UBR2, SLF1, ZNF655, DENND1B, NDUFA7, CES1, IRS1, GNMT, NDUFS1, MLF1, ZNF24, ATP1A2, BFAR, ACAT1, CRAT,
TMED1, TMEM170B, ZDHHC14, SVIP, RNF114, LETM2, HCCS, PARP1, SLC27A1, FASTKD1, SNRPD3, MRPS28, ACOT2, KLF12, FBXO31, MARCHF6, KDM6A, TOLLIP, MIMS1, ELAVL1, CLASP2, CMYA5, CLYBL, PLXNB1, KCNJ3,
SPOP, JPH2, DECR1, ADCY6, EPHX2, QKI, VRK3, FKBP4, GTPBP10, ALDH1L1, RTN2, HEXIM1, GBP6, NAMPT, NDUFS8, GALM, TTLL1, CYTH1, OXA1L, SBK1, FABP4, MAPK14, GOT1, ELANE, FGD4,
ABCC9, DCUN1D5, CHAC2, GPT2, LAMA5, CLN6, ZSCAN29, RIPOR2, MAPKAPK3, QARS, MYADML2, NCKAP5, GDF2, KLHL23, NDUFB5, PIM3, ZFAND3, TSC2, NCAPD3, PRKD1, ACACB, MXI1, GPD1L, PDE6G, UHRF2,
CCNI, PDHA1, DUT, IRF2BP2, TRIM40, AUH, RBBP6, PFKFB1, DACH1, TRMT5, ETFA, MPPED2, MYH7, NDUFS4, C1GALT1, JAM2, HIBADH, ZNF142, NDUFA12, SERINC1, GHR, ETL4, SDHC, RNF128, TXNRD2,
MITF, KCMF1, SLC25A26, ARL3, SLC25A25, NDUFS5, WDR33, PPP5C, ATP5F1D, ISOC1, ADHFE1, PPIL1, NDUFA3, NDUFV1, IDH3A, IDH2, ZSWIM5, AGTPBP1, MRPS31, PIK3R1, TBC1D24, SLC25A29, TTC17, IMMP1L, MRPL42,
PCCB, EARS2, CENPV, PPARA, SMIM19, CCDC97, KYAT3, AMD1, COX6B2, ACAA2, TMEM164, PRKAA2, PTPRJ, GPCPD1, TTLL3, TMEM161A, KCNH2, ATP5PO, UBXN10, VWA8, MAP3K12, RBM27, DBT, APOO, MRPL50,
RTF1, TMEM65, PLIN4, SUCLA2, ACOT7, TACC2, DNAJC28, TTC19, CUTC, AQR, AKR1B10, GYS1, EIF4G2, ECI2, ACVR2A, RPL3L, MTHFD2L, TAB2, ZRSR2P1, TXN2, MPC2, RPS6KA5, ANKRD33, ARL4D, MEMO1,
EVL, METTL23, TTN, TTC32, TRABD2B, EDNRA, DHRS11, BACE1, ST3GAL3, MRPS30, DNAJC15, SMIM8, WNT5A, SERAC1, KIF1B, NRK, DUSP7, LINGO3, COX15, RALGAPA1, CAMKMT, EGFLAM, HOMER1, DUSP18, ERC1,
PDE3A, SLCO3A1, PCCA, MED13L, HERPUD2, ATP5MF, MRPL23, ATP5MC2, HDLBP, SLC6A6, PCNT, SLC38A10, ITGB1BP2, TNFAIP8, TTBK2, ARHGAP20, PHKA1, CARS2, PCDH7, GGNBP1, PXMP2, MMUT, ADGRL4, COG6, DLAT,
CISH, MRPS24, RTN4IP1, SPRYD7, KCNJ5, ACADS, SIK1, JAK1, SIAE, EXD2, AP4S1, CEP85, LIFR, ATP5PB, UQCRQ, PNPLA2, EIF4A2, NSUN4, KLHL7, AKT2, UXT, EXOSC5, ZNF436, TSC22D1, DRAM2,
PLN, FRMD5, MIF4GD, HNMT, MLYCD, BCL2L13, CCDC69, C6orf89, NDC1, NDUFB4, BCAM, EHHADH, PITRM1, DNM1L, GOT2, APOOL, CYCS, HADHB, TRIM68, ALG12, DNPH1, IKZF5, KLF9, RYR2, POU2F1,
LPIN1, HINT3, KLHDC1, RPRD1A, SUCLG1, KIAA0319L, ENGASE, SSBP2, LPCAT3, ZYG11B, EFNB3, DGKD, AIFM1, BSG, EIF3L, POGZ, NDUFA5, MGRN1, CEP68, PICK1, GATA6, TMEM201, KLHDC3, CACNA1C, ETFDH,
COX7A2, MFN1, CORIN, TMTC1, SYDE2, MYBL2, HBE1, ITPR2, RXRG, HRC, CANX, FAH, HSD17B10, CAV1, HOPX, TUSC1, ATG2A, LRTM1, TRAPPC2L, CRKL, FASTK, PCTP, ACADVL, SNRPB, ACADSB,
CDC25C, COX7C, GCDH, RMND5A, AGBL3, CNOT4, CA8, MAT2B, PPCDC, ZNF821, D2HGDH, ZFPM2, TMEM186, MIEF1, MAPK10, FGF13, KRI1, CTF1, EBNA1BP2, RBFOX1, ADAM22, COX6A2, CCNH, ABCB7, LRRC39,
GRK3, NDUFS6, VEGFB, UBTD1, COQ9, FITM1, ATP2A2, CDC37L1, PPM1K, ANKH, MSL3, GJA3, CACNG6, TRDN, ATP5PF, MS4A15, PRDX3, TBC1D16, SNAP23, VPS41, ENTPD5, SGCG, CLCN3, UTF1, SNRNP70,
GNG10, RPL13A, UBTD2, SLC12A4, VEGFD, NCOR2, STK3, SOD3, RAB23, MEF2C, PID1, HDAC1, NUDCD2, SMYD2, DCUN1D1, COX19, CYP51A1, TPRA1, ZC3HAV1, IK, HOXD8, DCK, DBNL, SORBS3, POLDIP3,
RAP1B, AGMO, SIRPA, PBX3, XPOT, NPPA, CPXM2, CBX5, PARP9, NUAK1, SRP14, STAM, ITM2C, MFGE8, ZNF326, BIN1, ACTN1, SLC4A2, PCMT1, AKTIP, C19orf25, KCTD10, DENND5A, EXTL3, HMGCS1,
UCHL5, ATOSB, TRADD, PLXNB2, MAFK, C4B, RNF6, SYNM, TP53BP1, TIAM1, SHC1, PIK3R3, FBXO9, USP47, TIMM17B, ZNF367, RAP2C, SEPTIN7, SHROOM3, ITGA6, ABCC1, FBXL16, MMP2, SH3BGRL3, SLC35A4,
FIBIN, TMEM9B, MTDH, PIGQ, LMO2, FSTL3, EHD2, SPRTN, FKBP10, TUBB2B, ARPC5, NEK7, GUK1, PLVAP, PPIG, RAB27B, SFI1, ARHGEF25, NEK1, AHCYL1, ZNF608, CHML, ANKRD44, SH3GLB1, NID1,
NLN, SNHG4, EIF4E2, EMILIN1, H3-3B, ARHGEF7, NAGLU, TRIM41, NKTR, DDAH1, NCBP1, PSMD8, BAG2, STOML1, LRRFIP1, RIN1, AOPEP, DNAJC14, UBE2E2, SKAP2, FZD7, TBC1D20, SUMF1, PCGF6, ATP1B3,
RNF215, ACOT9, FBLN5, LRRCC1, TOR1AIP2, PKD2, TMEM50A, CAPRIN2, ZNHIT6, COL15A1, CELF2, HIGD1A, GMFB, PURB, TIPARP, QSOX1, CD44, FERMT3, COL5A1, RBMS3, CCDC50, RAB11FIP5, S1PR2, SLC35H1, PPIB,
CNP, PGRMC1, CNTD1, CNN3, RPS12, KIF21A, ARL8A, ATP13A3, GAS6, CKB, ANKRD23, ISLR, ITIH5, PTRHD1, CFH, M6PR, NUCB2, RGS10, FAIM, OSTC, BEND4, SEC11C, ERBIN, DAPK3, CAMKK2,
SDC2, MYL9, PLPP1, GDF15, KLHL6, SKIC8, FAM120A, RAD23B, FOXC1, HEXB, NLRP10, EIF5B, CHMP4C, PLEKHO1, FNDC3B, HYCC2, DBN1, TWF1, GSPT1, TOMM70, DEK, CEP170B, ZEB1, SAE1, SEC22B,
S100A10, TRAF3, COL6A2, PHLDA1, CORO1C, HM13, PTPRS, SBNO1, STYXL2, TNFRSF1A, NAA50, SNHG1, DLGAP4, SLC1A5, CALM1, SYNCRIP, DNAJC7, EHBP1L1, CACNA2D1, IL17D, RBBP8, VAMP2, SERPINB6, SLC2A3, CAPN2,
TXNDC17, COL4A1, KCTD12, GAS5, COL4A3, OS9, FLOT2, SGPP1, PSMA5, SNX1, ACTR3, GRAMD1A, ANKRD28, STT3A, ATP6V0B, ARF3, NOLC1, HMGB1, BCL2L2, WSB2, PPIC, PPP2CA

Set: creb1_22108299_heart_left_ventricle_lof_mouse_gpl1261_gds3660
Study: GDS3660
Link: http://www.ncbi.nlm.nih.gov/geo/query/acc.cgi?acc=GDS3660
